Organism: Mus musculus (genes given as human orthologs)
Source: Harmonizome dataset GEO Signatures of Differentially Expressed Genes for Gene Perturbations
Set type: gene perturbation
Association: gene-gene associations by differential expression of gene A following perturbation of gene B
Measurement: gene expression by microarray

Increased expression (247):
ABHD14B, ACSM2A, ACTG2, ACTR1A, ACTR2, ADI1, ADRM1, AEN, AFM, AGPAT1, AGR3, AKR1C4, ANGPTL2, ANKRD33B, ANXA3, APOBEC2, APOBEC3B, ARHGAP31, ART3, ATG5, ATM, ATP13A2, ATP5F1B, ATP6V0C, ATXN7L1,
BACH2, BAG3, BIRC2, BMP7, BMPR2, BSCL2, BSDC1, BTN1A1, C3, CACNA1S, CACNB3, CASP1, CASP3, CASP4, CASP7, CBX7, CCDC117, CCL25, CCNB1IP1, CCNE2, CD109, CD72, CDCP1, CDK1, CDK16,
CDK6, CEBPA, CEBPD, CEP57L1, CFDP1, CHML, CHRNE, CLDN23, CLTA, CLU, CMA1, CMC4, COG4, COMMD4, CPA3, CST7, CTNND1, CXCL3, CXCR4, CXCR5, CYFIP1, CYP4F2, DACT1, DDO, DERL3,
DHX8, DLL4, DNAJB1, DNAJB4, DNAJC27, DNAJC4, DNASE1L1, DNTT, DRAM2, EDEM3, EEA1, EIF2AK2, EPHA2, EPHA3, EPS8L1, EPSTI1, EXOSC8, EZH1, F2RL1, FASN, FBXL15, FBXO11, FBXO31, FEM1B, FGFR2,
FHDC1, GCK, GGH, GPM6B, GRHL1, GZMK, HOXB6, HPRT1, HSPB1, HSPH1, HUNK, IER5L, IL10, IL1R2, IL21, IRAK4, KARS1, KHDC1L, KLK4, LAD1, LAG3, LCLAT1, LETMD1, LTN1, LYAR,
MARCKSL1, MARVELD2, MBOAT2, MCUB, METAP1, MGA, MLH1, MMP9, MNS1, MRPL16, MRPL37, MRPL49, MST1, MTMR9, MYH3, NAIP, NAV2, NCMAP, NFIL3, NLRX1, NOP9, NPRL2, NT5E, OLFML2B, PARD6B,
PARP3, PCDHB14, PCLAF, PCNX3, PDIA3, PDK3, PEBP1, PENK, PGLYRP1, PHF1, PIGC, PIGS, POLA1, PPME1, PRKDC, PRSS16, PTGER2, PTPRA, PYCR1, RAB20, RAB6B, RASSF9, RBPJL, REC8, RELN,
RER1, RHOT2, RIN2, RNPEP, RPLP0, RSAD2, RUVBL2, SAXO4, SCIN, SCX, SDC2, SEH1L, SELENOM, SGO1, SH3GL1, SHC1, SLC12A5, SLC12A6, SLC15A3, SLC19A2, SLC24A3, SLC35B1, SLPI, SMG6, SMPDL3A,
SOCS3, SOSTDC1, SP5, SPCS3, SPMAP2, SPP1, SRC, SRI, STX5, SWI5, SYCP3, TANC1, TBX6, TESK2, TFF1, TGFBR2, TGM1, TGM2, TLCD2, TM2D3, TMBIM1, TMEM176A, TMEM176B, TNFRSF17, TRAK1,
TRAPPC6A, TRIM6-TRIM34, TTN, TXNDC5, UBE2D4, UBE2L6, UBXN2B, UNC50, USP18, VEGFA, WASF2, WNK2, WNT11, WNT2, WNT6, ZBP1, ZDHHC8, ZFAND1, ZFX, ZMYM3, ZNF274, ZNF292

Decreased expression (232):
PSMD14, ACSS2, SEMA6C, SPIB, PTP4A3, RIPK4, PSTPIP2, RABL3, EEF1D, SOAT2, ARL4C, IFT57, VAT1, KANSL1, CMC2, RAD54L, SGK1, ANKRD44, DENND4C, ABHD3, TMEM87A, LATS1, PBX4, BARX2, PRKD3,
EMP1, IRF6, GJA5, MFN2, ASNS, EHD3, HEMK1, S1PR1, KAT2A, NBEA, APPL2, DNAAF4, ADM, RASGRF2, STX2, TGDS, PSMG1, CXCR6, MYL12B, TRIM13, PYROXD1, F2, SLC25A26, RRP12, GPR180,
NDUFAB1, SLC5A6, TRPM1, TRIM11, ADAT2, CHDH, YWHAG, ZBTB16, MARK1, SYNPR, LMO4, ZNF639, BAIAP3, ADCY6, PAICS, CAPN3, MAGOH, KDM3A, PADI2, LYST, APOE, CTSV, MXRA8, HS3ST1, COA5,
KATNA1, HCLS1, FASLG, FZD9, BIK, VPS45, NUP35, AZIN1, QPCT, DUSP22, CD244, CLYBL, RELL2, ISLR, PAQR4, RAB12, STARD4, LOC102288414, DPPA4, SERPINB8, AKAP8, ADH1C, NEUROG3, GABRR2, GPR162,
SLC20A1, MANEAL, SMARCAD1, DVL2, ID2, DZIP1, CD160, ADORA1, CAP2, PCSK5, NDUFV2, ATP8A2, VASN, TMCO6, FAM114A1, SORD, CCR9, TBX21, SLC5A3, LHX5, NTNG2, TIPE1, ACACB, CHRDL2, WLS,
RIDA, CUZD1, TAGLN3, CELF2, GPR83, PTTG1, PLA2G4F, ARAP2, ABCB4, TRUB2, TM6SF1, KCTD12, LYPLAL1, PLGRKT, GBP3, CCR2, IL4, AFP, RSPO2, MAP3K21, SYNE2, IER3, LDB3, PAX3, BRPF1,
TSPYL4, HAL, TPBG, LYSMD2, CD19, ST3GAL6, MAP7, CCL28, TFCP2, EHD4, LOC728392, GRIN2C, HDAC6, HYPK, RAB4A, EDF1, RETREG2, SPICE1, LYPD1, IFI44L, HEBP1, XRCC6, TYRO3, PUM2, MARCHF7,
PITPNM1, SLC9B1, ENO2, IFT70B, DPH5, RRP9, DPYS, NTN4, SLC7A2, TNFRSF14, IFI44, OPN1SW, VAMP5, SAXO6, MAP4K2, BPIFA2, HSPG2, PHETA2, F2R, GDPD3, TSC22D3, TNRC6A, FBXO42, ELOVL7, CDK2,
ZAN, RAMP1, LTK, PUS1, NEDD8, TKTL1, RPF2, NDUFS2, GREB1, MICU1, IL17RB, CAV1, TCEAL8, ESD, HTRA3, CCPG1, GABRA2, RWDD3, MAT2A, THUMPD3, HHEX, GADD45A, IL7R, FER, PQBP1,
CTSE, GNB4, RANBP3, MYOC, ADCY4, KRTCAP2, PRICKLE1

Set: HDAC6_KO_GDS4375_372_mouse_CD4+CD25+ T-regulatory cells
Study: GDS4375
Link: http://www.ncbi.nlm.nih.gov/geo/query/acc.cgi?acc=GDS4375
